Organism: Homo sapiens
Source: Enrichr library LINCS L1000 Chem Pert
Set type: genes differentially expressed after treatment with a drug or compound
Resource: https://clue.io/

Up-regulated or higher (35):
- AAK1 (AP2 associated kinase 1)
- ABCC6 (ATP binding cassette subfamily C member 6)
- ABCC8 (ATP binding cassette subfamily C member 8)
- ACKR4 (atypical chemokine receptor 4)
- ANGPT2 (angiopoietin 2)
- AOAH (acyloxyacyl hydrolase)
- ARFGEF1 (ARF guanine nucleotide exchange factor 1)
- ATP2B3 (ATPase plasma membrane Ca2+ transporting 3)
- ATP7A (ATPase copper transporting alpha)
- C1orf56 (chromosome 1 open reading frame 56)
- CBLL1 (Cbl proto-oncogene like 1)
- COL19A1 (collagen type XIX alpha 1 chain)
- CRYGB (crystallin gamma B)
- CRYGC (crystallin gamma C)
- CSGALNACT2 (chondroitin sulfate N-acetylgalactosaminyltransferase 2)
- DDB2 (damage specific DNA binding protein 2)
- DHX8 (DEAH-box helicase 8)
- DNTTIP2 (deoxynucleotidyltransferase terminal interacting protein 2)
- EIF4B (eukaryotic translation initiation factor 4B)
- GAR1 (GAR1 ribonucleoprotein)
- GPATCH8 (G-patch domain containing 8)
- GTF2E2 (general transcription factor IIE subunit 2)
- HAB1
- HYOU1 (hypoxia up-regulated 1)
- NPM1 (nucleophosmin 1)
- PKIG (cAMP-dependent protein kinase inhibitor gamma)
- PPIG (peptidylprolyl isomerase G)
- PSMD9 (proteasome 26S subunit, non-ATPase 9)
- RAB27A (RAB27A, member RAS oncogene family)
- STK25 (serine/threonine kinase 25)
- TRAM2 (translocation associated membrane protein 2)
- ZNF821 (zinc finger protein 821)
- ZNF83 (zinc finger protein 83)
- ZNF862 (zinc finger protein 862)
- ZSCAN5A (zinc finger and SCAN domain containing 5A)

Down-regulated or lower (74):
MNAT1, SLC19A4P, CA4, DDIT4, ATP11A, KLHL9, CDK17, ANXA11, KLF3-AS1, AQP1, HNRNPAB, MTCL1, ZNF148, CEP85, CCR9, HUS1, PPP1R14B, HTR5A, PPP2R5D, MYO1F, EIF4E2, GTSE1, CDC40, ACSBG1, DKK3,
ARHGAP28, CCL5, PKLR, RPL18, REEP5, FRZB, ERVMER34-1, OR10J1, CCHCR1, ATP2C1, NUSAP1, ST7, EHMT1, CARMIL1, CLDN7, DPP6, LPGAT1, ENDOU, DHRS7, BAG3, VIPAS39, BICD2, CAD, CDC14B, CCDC15,
AKR1B1, CAPN10, ZNF443, FAM149B1, ALX3, BAHCC1, GCLC, HDAC6, DOCK9, FAM153A, SOX11, CACNB1, ATXN10, SH3BP5, CYP51A1, CUL9, SMNDC1, PRAF2, BIN1, JPT2, DTNA, SPAG7, RFC2, NALF1

Set: CPC018 HEPG2 6H-u0126-10.0
